LJP005 MCF7 24H-NVP-BEZ235-1.11
Homo sapiens, Enrichr library LINCS L1000 Chem Pert

Set type: genes differentially expressed after treatment with a drug or compound
Resource: https://clue.io/

Up-regulated or higher (116):
- AOPEP (aminopeptidase O (putative))
- ATF3 (activating transcription factor 3)
- ATF4 (activating transcription factor 4)
- ATP5MC2 (ATP synthase membrane subunit c locus 2)
- BAG6 (BAG cochaperone 6)
- BTG1 (BTG anti-proliferation factor 1)
- C1QB (complement C1q B chain)
- C1RL (complement C1r subcomponent like)
- CALCOCO1 (calcium binding and coiled-coil domain 1)
- CAMLG (calcium modulating ligand)
- CCNB1IP1 (cyclin B1 interacting protein 1)
- CCNG1 (cyclin G1)
- CCNG2 (cyclin G2)
- CD163 (CD163 molecule)
- CD44 (CD44 molecule (IN blood group))
- CDK19 (cyclin dependent kinase 19)
- CHN1 (chimerin 1)
- CLEC2B (C-type lectin domain family 2 member B)
- COLEC12 (collectin subfamily member 12)
- CTDSP2 (CTD small phosphatase 2)
- DDIT3 (DNA damage inducible transcript 3)
- DEPP1 (DEPP autophagy regulator 1)
- EEF2 (eukaryotic translation elongation factor 2)
- EFHC1 (EF-hand domain containing 1)
- EFNA1 (ephrin A1)
- EIF2D (eukaryotic translation initiation factor 2D)
- EIF3F (eukaryotic translation initiation factor 3 subunit F)
- EIF3H (eukaryotic translation initiation factor 3 subunit H)
- EIF3L (eukaryotic translation initiation factor 3 subunit L)
- EIF4B (eukaryotic translation initiation factor 4B)
- ERBB3 (erb-b2 receptor tyrosine kinase 3)
- FAM13A (family with sequence similarity 13 member A)
- FOXO4 (forkhead box O4)
- FXR1 (FMR1 autosomal homolog 1)
- GADD45A (growth arrest and DNA damage inducible alpha)
- GADD45B (growth arrest and DNA damage inducible beta)
- GOLGA8H (golgin A8 family member H)
- GPNMB (glycoprotein nmb)
- GRB7 (growth factor receptor bound protein 7)
- H1-0 (H1.0 linker histone)
- H2AC25 (H2A clustered histone 25)
- H2AC6 (H2A clustered histone 6)
- HBP1 (HMG-box transcription factor 1)
- HDAC5 (histone deacetylase 5)
- HECA (HECA ribonucleoprotein granule regulator)
- HES1 (hes family bHLH transcription factor 1)
- HLA-E (major histocompatibility complex, class I, E)
- HMOX1 (heme oxygenase 1)
- HOOK2 (hook microtubule tethering protein 2)
- HSD17B11 (hydroxysteroid 17-beta dehydrogenase 11)
- IFT20 (intraflagellar transport 20)
- IGBP1 (immunoglobulin binding protein 1)
- KDM3A (lysine demethylase 3A)
- KDM5B (lysine demethylase 5B)
- KLHL24 (kelch like family member 24)
- LETMD1 (LETM1 domain containing 1)
- LOC100507619
- LTA4H (leukotriene A4 hydrolase)
- MAP2K5 (mitogen-activated protein kinase kinase 5)
- MARCHF8 (membrane associated ring-CH-type finger 8)
- MBTPS1 (membrane bound transcription factor peptidase, site 1)
- MCUR1 (mitochondrial calcium uniporter regulator 1)
- MT1G (metallothionein 1G)
- MVP (major vault protein)
- MXI1 (MAX interactor 1, dimerization protein)
- MZF1 (myeloid zinc finger 1)
- N4BP2L1 (NEDD4 binding protein 2 like 1)
- NDRG1 (N-myc downstream regulated 1)
- NOP53 (NOP53 ribosome biogenesis factor)
- NPIPA1 (nuclear pore complex interacting protein family member A1)
- NR4A2 (nuclear receptor subfamily 4 group A member 2)
- NSA2 (NSA2 ribosome biogenesis factor)
- NUPR1 (nuclear protein 1, transcriptional regulator)
- OPTN (optineurin)
- PBX1 (PBX homeobox 1)
- PDCD4 (programmed cell death 4)
- PERP (p53 apoptosis effector related to PMP22)
- PFDN5 (prefoldin subunit 5)
- PGLS (6-phosphogluconolactonase)
- PHF1 (PHD finger protein 1)
- PIK3IP1 (phosphoinositide-3-kinase interacting protein 1)
- PILRB (paired immunoglobin like type 2 receptor beta)
- PLPP2 (phospholipid phosphatase 2)
- PNRC1 (proline rich nuclear receptor coactivator 1)
- POLD4 (DNA polymerase delta 4, accessory subunit)
- POLR1D (RNA polymerase I and III subunit D)
- QARS
- RFX5 (regulatory factor X5)
- RGS10 (regulator of G protein signaling 10)
- RND3 (Rho family GTPase 3)
- RNMT (RNA guanine-7 methyltransferase)
- RPL15 (ribosomal protein L15)
- RPL31 (ribosomal protein L31)
- RPL36 (ribosomal protein L36)
- RPL4 (ribosomal protein L4)
- RPS14P3 (ribosomal protein S14 pseudogene 3)
- RPS25 (ribosomal protein S25)
- SAT1 (spermidine/spermine N1-acetyltransferase 1)
- SELENOP (selenoprotein P)
- SERPINF1 (serpin family F member 1)
- SHTN1 (shootin 1)
- SNHG32 (small nucleolar RNA host gene 32)
- SOCS2 (suppressor of cytokine signaling 2)
- SPATA20 (spermatogenesis associated 20)
- SST (somatostatin)
- ST6GALNAC2 (ST6 N-acetylgalactosaminide alpha-2,6-sialyltransferase 2)
- STX1A (syntaxin 1A)
- TM4SF1 (transmembrane 4 L six family member 1)
- TOMM20 (translocase of outer mitochondrial membrane 20)
- TSC22D3 (TSC22 domain family member 3)
- UBXN1 (UBX domain protein 1)
- WASHC4 (WASH complex subunit 4)
- WDR45 (WD repeat domain 45)
- WIPI1 (WD repeat domain, phosphoinositide interacting 1)
- YPEL5 (yippee like 5)
- ZNF277 (zinc finger protein 277)

Down-regulated or lower (112):
- ABCD3 (ATP binding cassette subfamily D member 3)
- ACOT7 (acyl-CoA thioesterase 7)
- ADD3 (adducin 3)
- AGT (angiotensinogen)
- AKAP12 (A-kinase anchoring protein 12)
- ALDOC (aldolase, fructose-bisphosphate C)
- ANP32E (acidic nuclear phosphoprotein 32 family member E)
- ASF1A (anti-silencing function 1A histone chaperone)
- ATAD2 (ATPase family AAA domain containing 2)
- AUTS2 (activator of transcription and developmental regulator AUTS2)
- BRCA1 (BRCA1 DNA repair associated)
- C3 (complement C3)
- CCNA2 (cyclin A2)
- CDC25A (cell division cycle 25A)
- CDC6 (cell division cycle 6)
- CDK1 (cyclin dependent kinase 1)
- CSTA (cystatin A)
- CYCS (cytochrome c, somatic)
- DCXR (dicarbonyl and L-xylulose reductase)
- DLEU1 (deleted in lymphocytic leukemia 1)
- DNAJA1 (DnaJ heat shock protein family (Hsp40) member A1)
- DSCC1 (DNA replication and sister chromatid cohesion 1)
- DTL (denticleless E3 ubiquitin protein ligase adapter)
- EBP (EBP cholestenol delta-isomerase)
- EIF4E (eukaryotic translation initiation factor 4E)
- ENO1 (enolase 1)
- EREG (epiregulin)
- FABP5 (fatty acid binding protein 5)
- FAH (fumarylacetoacetate hydrolase)
- FASN (fatty acid synthase)
- FEN1 (flap structure-specific endonuclease 1)
- FGFR3 (fibroblast growth factor receptor 3)
- GALE (UDP-galactose-4-epimerase)
- GINS1 (GINS complex subunit 1)
- GINS2 (GINS complex subunit 2)
- GJA1 (gap junction protein alpha 1)
- GLIPR1 (GLI pathogenesis related 1)
- HAT1 (histone acetyltransferase 1)
- HSPB8 (heat shock protein family B (small) member 8)
- IFI44L (interferon induced protein 44 like)
- IFIT1 (interferon induced protein with tetratricopeptide repeats 1)
- LAGE3 (L antigen family member 3)
- LIPG (lipase G, endothelial type)
- LMNB1 (lamin B1)
- LPL (lipoprotein lipase)
- LTF (lactotransferrin)
- MAK16 (MAK16 homolog)
- MAOB (monoamine oxidase B)
- MCAM (melanoma cell adhesion molecule)
- MCM10 (minichromosome maintenance 10 replication initiation factor)
- MCM2 (minichromosome maintenance complex component 2)
- MCM3 (minichromosome maintenance complex component 3)
- MCM4 (minichromosome maintenance complex component 4)
- MCM5 (minichromosome maintenance complex component 5)
- MCM6 (minichromosome maintenance complex component 6)
- MELK (maternal embryonic leucine zipper kinase)
- MRTO4 (MRT4 homolog, ribosome maturation factor)
- MYBL2 (MYB proto-oncogene like 2)
- NAT1 (N-acetyltransferase 1)
- NCAPH (non-SMC condensin I complex subunit H)
- NDRG2 (NDRG family member 2)
- NFATC3 (nuclear factor of activated T cells 3)
- NTRK2 (neurotrophic receptor tyrosine kinase 2)
- OIP5 (Opa interacting protein 5)
- PARP2 (poly(ADP-ribose) polymerase 2)
- PBK (PDZ binding kinase)
- PCLAF (PCNA clamp associated factor)
- PCNA (proliferating cell nuclear antigen)
- PDSS1 (decaprenyl diphosphate synthase subunit 1)
- PDZK1 (PDZ domain containing 1)
- PGAM1 (phosphoglycerate mutase 1)
- PGC (progastricsin)
- PKM (pyruvate kinase M1/2)
- PNP (purine nucleoside phosphorylase)
- POLA2 (DNA polymerase alpha 2, accessory subunit)
- POLE2 (DNA polymerase epsilon 2, accessory subunit)
- POLR3K (RNA polymerase III subunit K)
- PPIF (peptidylprolyl isomerase F)
- PRDX2 (peroxiredoxin 2)
- PRPS1 (phosphoribosyl pyrophosphate synthetase 1)
- RAD51 (RAD51 recombinase)
- RAD51C (RAD51 paralog C)
- RANBP1 (RAN binding protein 1)
- RFC2 (replication factor C subunit 2)
- RFC3 (replication factor C subunit 3)
- RFC4 (replication factor C subunit 4)
- RHOBTB3 (Rho related BTB domain containing 3)
- RPA3 (replication protein A3)
- RRM1 (ribonucleotide reductase catalytic subunit M1)
- RRM2 (ribonucleotide reductase regulatory subunit M2)
- S100A2 (S100 calcium binding protein A2)
- S100A9 (S100 calcium binding protein A9)
- SDF2L1 (stromal cell derived factor 2 like 1)
- SERPINA1 (serpin family A member 1)
- SHCBP1 (SHC binding and spindle associated 1)
- SKP2 (S-phase kinase associated protein 2)
- SNRNP25 (small nuclear ribonucleoprotein U11/U12 subunit 25)
- SORD (sorbitol dehydrogenase)
- SPC25 (SPC25 component of NDC80 kinetochore complex)
- SRM (spermidine synthase)
- SUV39H1 (SUV39H1 histone lysine methyltransferase)
- TAGLN (transgelin)
- TIMELESS (timeless circadian regulator)
- TIPIN (TIMELESS interacting protein)
- TMEM47 (transmembrane protein 47)
- TMPO (thymopoietin)
- TUBA4A (tubulin alpha 4a)
- TUBB6 (tubulin beta 6 class V)
- TUBG1 (tubulin gamma 1)
- TYMS (thymidylate synthetase)
- VRK1 (VRK serine/threonine kinase 1)
- ZWINT (ZW10 interacting kinetochore protein)
